Set: BA-46-YF32_10uM
Species: Homo sapiens
Database: Harmonizome dataset NIBR DRUG-seq U2OS MoA Box Gene Expression Profiles
Description: Dose=10uM, 2,3,4,5-Tetrahydro-7-methoxy-4-methyl-1,4-benzothiazepine, Drugs Acting on Ryanodine Receptor (RyR) Channels;Ryanodine receptor modulator;RyR1/FKBP12 Complex Stabilzer targeting RYR1, RYR2 (Novartis, 24763624)
Link: https://pubchem.ncbi.nlm.nih.gov/compound/24763624
Set type: drug perturbation
Association: gene-drug perturbation associations by differential expression of gene following drug perturbation
Measurement: gene expression by RNA-seq

Increased expression (46):
TIMM8B, RPLP2, NME1, MRPL11, TMEM107, UBE2Z, CCL4L2, TMA7, ATP5ME, S100A10, SRSF1, RBM8A, RBP5, RBM6, SPRYD7, WEE1, SAAL1, UQCR10, SNRPF, RPS29, EPOP, HAP1, RPS21, FRG2, SOS1,
ZNF782, HELLS, RFC4, RPL38, IER5L, MT1E, MT2A, RNFT2, CHMP2A, RPL26, GMCL1, ATP5IF1, NR4A2, NPIPB15, CWF19L1, HSPE1, RPL36A-HNRNPH2, UNC50, RRAGB, PPP1R1C, EBNA1BP2

Decreased expression (1366):
DNAJB2, WDR54, COPZ1, BIN1, PDLIM7, NDUFAF3, TSPAN4, MRPL10, PACSIN3, CENPF, SEPHS1, LOXL1, TCF25, DCTD, FPGS, ZCCHC24, YWHAH, SS18L2, CDK11A, RTF1, SCRN2, LASP1, GIPC1, TMX2, TUBA3C,
CXCL14, NOC2L, MAGED2, RRP7A, SUV39H1, THAP11, AGPAT2, CCM2, SCARA3, PIEZO1, P3H4, INTS14, POLE3, SLC35B1, EXTL3, MVP, HERC2, TRIP13, TNRC18, CAB39, CHAMP1, SRFBP1, HDAC5, AGO2, CLPTM1,
WFS1, STIP1, ABCD4, EIF5AL1, TM4SF1, MXD3, VGLL4, QSOX1, BRD3OS, COX7A2L, ACLY, TFIP11, CDV3, APEH, NUDT15, XPO5, TLN1, TSEN54, TOMM20, PIM3, MEPCE, PRDX3, FBH1, APEX2, G3BP1,
ECSIT, UBXN2B, AKR7A2, CENPH, PRKCSH, MCM3, MRPS10, TRABD, CTSA, XPC, FGFR1, RAB15, LSR, ANP32A, RXRB, RITA1, PAXX, AXIN1, TMED9, CDK5RAP1, SLC25A1, ECHS1, UPK3BL1, MMP2, ATP6V0D1,
KIF3C, PCSK1N, NOMO2, TAX1BP3, CYB5R3, SERINC3, SNX11, TLK2, SLC2A4RG, EMILIN2, VPS25, IL10RB, TRMT2A, CASC3, SPECC1L, ARF1, SUN2, HAGH, PURB, VGF, VPS45, TSLIG3A, PPP4R1, HTRA2, RXRA,
TTPAL, PELP1, SNRPD2, RANGRF, DOCK1, CD40, SLC12A5, PUSL1, PGAM5, FLNC, STEAP3, TUBGCP2, PTK2, CCDC51, VKORC1, C1D, NSDHL, PNKP, IRF3, TMED1, CINP, GIT1, PTPMT1, SRSF4, HNRNPD,
PLK1, URM1, TMED3, RPS10-NUDT3, CCAR2, CLK3, MANF, RNF10, GAS6, GMFB, IGFBP6, PDLIM4, CHRAC1, DDX49, ABCC3, OIP5, YWHAQ, COPE, TEF, EIF3B, ABHD14B, FOXM1, TM2D3, RBBP6, GRK6,
EIF4G1, GMPR2, PFKL, KIFC3, MAP3K4, TOM1, BAD, NUDT1, SDHA, NECAP2, HAPLN3, MRPL37, PHACTR4, SIPA1L1, RPL15, MAVS, ABCF3, NELFA, RAB1B, DUSP7, CSRNP1, CTNND1, SHISA5, TOP2B, PTDSS1,
HLA-E, STRN4, ALKBH3, PPY, L1CAM, TLCD3A, PCBP4, SLC33A2, RHOQ, BID, MFN2, PPP1R7, UFC1, LRRC47, MRPS7, ISG20L2, SNAP29, HBEGF, FBXW2, SND1, SREBF2, NEDD8, GDI1, RANGAP1, MED12,
BEX2, TCTN3, LAMP2, TEX264, SMIM29, MTFMT, STK11, LOC102724023, MORF4L2, FOXK2, OGA, TMEM184B, AP3M1, FOXJ2, HDAC11, AGPS, TTLL12, SLC10A3, NCAPD3, LRRC42, SPPL3, SPATS2L, CXXC1, CDCA4, TMEM147,
KDELR3, CCT8, PTPRA, EXOSC4, TK1, TRIB3, ZBTB35, POLR1D, WIPF1, ERH, HADHB, EGFL7, KIF2C, ELP3, FLNB, DHRS2, MAST3, ABCF2, HGH1, PPIL2, TTYH3, ARF6, GAMT, PREPL, FAM32A,
TPR, MIURF, DCTN5, SNX9, DNPEP, GLCE, RFT1, ARFGEF2, RAB3B, SET, RAB11FIP1, HNRNPUL1, PRPSAP2, VPS26A, DNAJC21, SURF2, HSP90AA1, CD46, DHRS4, JMJD7-PLA2G4B, NDFIP1, CDKN2C, PPP1R11, DHCR24, SFSWAP,
AEBP1, AFG3L2, GSTM4, NOL6, RANBP2, ARMC6, CHTF18, ACADS, NOTCH2NLC, MAP4K4, PPIL1, SLC43A3, MARVELD1, NEIL2, GKN1, PPM1G, ZFYVE21, HECW1, KHSRP, TAC4, NAGA, KIAA2013, KCNH8, FAAP24, SEC24C,
CERK, GET3, NDUFS1, MIIP, TMEM106C, TSSC4, ANKRD13D, THAP7, SERPINB1, DDX23, TBL3, NELFE, FAM219B, SAMD11, TMEM53, ATP1B3, CHMP6, MLST8, EIF2D, MPRIP, PON2, IDH1, SMAP1, NUTF2, MECR,
MAN1B1, AHNAK2, MAK16, TMCO1, VTA1, EHBP1L1, PTPN14, MPHOSPH6, HNRNPAB, GPRIN1, TNPO1, PCNX1, CARM1, BCAS2, PNPO, EZR, SPRYD4, CCDC34, GANAB, NIPSNAP1, NCAPH2, EEF1AKMT4, TBC1D16, PRKAR1A, CNPPD1,
INTS9, RRP8, ZW10, BORCS5, TKFC, SLC25A29, GNAI2, PPP2R2D, RCE1, SALL2, VEZF1, STAT3, SSRP1, WBP1L, TYK2, UBE2M, THYN1, YES1, ASCC1, REXO2, TARDBP, TSPYL2, PPP1R35, TNFAIP1, GMPPB,
IL32, ACSF3, OTULIN, ALG1, GTF2H5, BUD13, SPATC1L, PRDX5, MAGED4B, TXLNA, BCAP31, SDHC, STK11IP, UBA1, ZNF749, RTF2, THUMPD3, TIMM10B, ANXA8L1, DNMT1, CDC42EP3, STK16, RNF5, IER5, LPCAT3,
COPZ2, CLIP3, LFNG, HOOK2, CRKL, PRMT5, HSPB8, SIVA1, PEBP1, PPP5C, TRIP6, PIP4K2C, KIAA0319L, UBIAD1, RNF8, NIPSNAP2, PLPP6, WNT11, MRFAP1, MED27, SERTAD1, SMARCAL1, HDDC3, GPC1, MANBA,
RRAD, RAB5C, LTBR, TCEAL8, P4HA2, DNAJB6, PINX1, BTBD10, NAB2, LTBP4, DHRS11, DMAC2, DST, LRIG1, WLS, SAT2, NUDCD3, BICD2, GPS1, ACKR3, CHST14, FURIN, MRPS18A, ABHD10, TADA3,
PREB, ACOT8, YBX1, TMEM43, SPTLC1, CD81, EDARADD, ELOF1, GEMIN7, SHKBP1, TMEM9B, PIK3IP1, ASS1, PLEKHG3, TM9SF4, SNTA1, C9orf40, RACGAP1, IRF2BPL, FAM168A, PPP4C, DEPP1, P3H2, GPN1, AMDHD2,
POLR3C, ANTKMT, RRAS2, B4GAT1, GDPD5, TMEM127, MARK4, SPHK1, C1orf216, SOWAHC, MARCKSL1, ATPAF2, EIF2B4, MICALL1, MPC2, ATF6, PPP1R13L, CCNK, C1orf174, HSPA1B, USP24, KANSL3, PLOD1, HMGA2, PKM,
MPP2, SMARCD2, STOM, NFE2L1, RBMS3, TOMM70, RAB34, KLHL18, MAF1, MAZ, NUP214, ZC3H8, SLC61A1, CANT1, PPP1R15B, N4BP1, PCYOX1, BBX, ZNHIT1, ATP6V0C, QKI, SPNS1, TOX4, CHCHD3, SRPRB,
SGMS1, TCF7L1, PRKAB1, PDIA4, COG2, RRAGD, NINJ1, CTSZ, COA7, FLAD1, MPDU1, COPG1, BORCS8, POTEF, RPAP1, TMEM37, APBB1, RNF145, TMEM94, ARF5, ABCB7, DIP2B, WDR41, COLEC12, ATXN7L3,
PSMD2, KRT80, ELAVL1, UNC119B, STX18, NKIRAS2, TCTA, MRPL12, POLDIP2, ATP6V1G1, CAPNS1, SMARCA4, STRN, PI4K2A, FLOT1, FECH, MAPKAPK3, SMAGP, KHNYN, FAAP100, TPI1, DECR2, PCGF5, POLGARF, TATDN2,
RHBDD2, TMX1, HIF1AN, MCMBP, DYRK2, RFTN1, PIGH, NOL4L, ANO10, DPY19L3, MAPK14, RGS10, NRIP3, TMEM245, SEPTIN9, UBE2E1, SMAD3, PPIE, NDUFAF6, STX6, TANGO2, MTCH1, TMEM45A, VPS72, EFNA4,
IFI27L1, CCNA2, SPIDR, EP300, MUL1, PPIL3, TEAD2, CDKN1B, TNS3, SART1, FASTK, DUSP28, USP36, GOLPH3L, STRADA, SERPINH1, UBE4B, GOLGB1, WDR6, ASAP3, CCDC97, RANBP9, KLC4, SRD5A3, FTH1,
CHST10, RNF44, CYB5R5, MAT2A, DYRK4, FCGRT, SERPINE1, SLX1B, TIMM17B, S100A13, GOLGA7, LRRC75A, ACO1, SYTL1, TMUB2, TTC1, SCO2, SNX21, EEF2, TLN2, NCOA5, TRIM28, ZNF24, REX1BD, RFC3,
HDAC6, GPX4, COPS7B, SLC25A19, NR1D1, GID8, NELFCD, GMDS, UNC119, TPD52, ZMPSTE24, ERRFI1, VPS8, TECPR1, MEAK7, COMMD3-BMI1, CPSF7, EHD3, BTN2A1, EPHB3, NUBP2, GATAD2A, CTSB, MBD5, SNRNP40,
PFKFB4, SAFB, IDH3B, CARD16, FAM193A, MEMO1, LYPD6, ADA, MAGEA12, GUSB, SLBP, TSPAN14, ALG3, ACAA1, EIF2AK1, DDX46, HNRNPM, DNAJA2, SUGCT, CENPM, UBL4A, RNF31, GINS2, HM13, RING1,
YBX3, CUL7, ATAT1, RAP2B, BLCAP, FGF1, SEH1L, IFT38, CSTF2T, PRDX2, ARSI, ZNF146, GLOD4, SMARCC1, NFS1, NPDC1, PEX16, C17orf58, PFN1, RFWD3, RABEP1, DCTN2, ZMAT3, PPP2CA, PRAF2,
ACTR5, SLC35C1, DLST, DNAJC30, HSPA1A, DHDDS, TEAD1, SLC6A4, NOMO1, ARL6IP1, IQSEC1, COG1, NCAM1, FAM53C, HERPUD2, TBC1D24, ID1, EPB41, AGPAT1, EWSR1, DPYSL4, ATP6AP1, SLC67A2, PDF, ST13,
TJAP1, MAGEA4, TMEM181, RDH14, QTGAL, METTL21A, ACOD1, NAPRT, NLK, AP3S1, EXOC5, SOX12, MVK, WDR76, ARPC4-TTLL3, SUMO2, SUPT16H, PRR13, CCDC127, SYMPK, ETS1, ZKSCAN2, TEPSIN, DCBLD1, BPTF,
RPSA, S100A4, RMP64, CHD3, FKBP4, RBPJ, CLSTN3, EML3, DEAF1, BMERB1, ADI1, ZNF134, NUDT3, UBE2J1, VHL, CASK, GRN, WRNIP1, GGNBP2, MYADM, DUSP15, YWHAE, LAMP1, CLPTM1L, ATG13,
SEPHS2, FIS1, PTPRM, ZNF771, CHST6, PSAT1, RBM23, STARD3, TSPAN6, SMIM10L1, PMVK, JUND, PHF1, DHX57, GFER, UBALD2, U2AF2, IRGQ, TRADD, DYNLL2, DERA, CTCF, ILF2, SEC13, POLR1A,
ANAPC11, COX10, FASTKD4, VPS33A, ARMC7, SRPK1, ENTR1, NFYC, RASL10B, SMURF1, TBKBP1, KTI12, RNF187, PTPN12, DDRGK1, ZNHIT6, LAMC1, IFNGR1, PTPRK, CCDC22, ENO1, ERI1, TPX2, TENT5B, MED4,
GAREM2, CHD4, GPR108, CEP78, CHMP4B, G6PC3, FGF23, BUD23, SH3BP5, CYCS, STOML2, FHOD1, CMBL, SDC3, DTL, TRMU, INO80B, WDR18, CDAN1, HEXA, VPS35L, POM121C, STT3B, BCAT1, PPP1CA,
KIF11, METRNL, ZNF133, PITPNM1, NHSL2, SP100, NUFIP2, NAP1L4, DNAJB1, ZNF22, KDM2B, RAD54L, PRKCA, PRKAG1, TELO2, RPTOR, SFTPA2, CASTOR1, KLHL25, MFAP1, AGO1, STK24, BCKDHA, MYBBP1A, BTRC,
HNRNPR, ABCB9, ESYT2, PML, ABTB1, MAGED1, SPOP, SPARC, UBXN1, TIMM13, PTPN21, PGM1, SLC39A14, GSN, SRMS, NCDN, SLC29A4, CCDC88A, SACK1G, PLEKHJ1, CDA, PPAN-P2RY11, DNAJC8, TXNDC11, REXO4,
CRNKL1, GNB2, MRPL35, DCPS, PIP4K2A, SDF2, CUL5, FUZ, PPP2R5E, NSF, DENND4B, CYB5D2, PHAX, SF3B2, CBL, STOML1, CLTA, PKN2, SMPD1, SAP30L, TBC1D25, KIRREL1, SLC39A10, LAMC2, PRKCH,
NSUN4, ALAS1, COPA, IER2, KCTD10, NBAS, PPM1J, TOP1MT, GATD1, TBC1D22B, PAWR, CREB1, DNAJC9, NUDT14, NOP53, GMPPA, VASP, ORC5, KIF9, ZNF281, SART3, WIPF2, THRA, DCAF10, PLEKHM2,
SNN, MICU1, GPC6, PEX19, MYC, NRBF2, DYNLT3, AACS, COG5, UXS1, TUBGCP4, REPS1, SLC30A5, KIF4A, RNF38, TRIM38, GTF3C5, CLTB, BUB1, PHGDH, ASRGL1, HDLBP, DDIAS, PATZ1, SEC22A,
PEX5, CXXC5, FDXR, EPHB6, ILF3, MMS19, KAT8, INPP4A, KBTBD4, ABCA13, ZNF787, FSD1, TSEN34, ARL6IP5, STAT1, PLGRKT, JPT2, LMNA, RBM3, GRB2, NUDT19, DNAJC4, PLCD1, ATAD3A, MRM3,
MRPL30, SHISA4, PSMD8, SHB, ERCC2, NAGLU, FBXW5, SLC25A33, TBCD, ARPC2, MINDY4, COMMD4, ZMYM2, YBX2, FBXO21, DDR1, TPRA1, MYO1B, ZBTB7A, TXNDC12, FASTKD5, SPG21, PDHX, ERI3, MEIS3,
SIAH1, GOPC, HSPG2, GATAD1, ATG4B, DUSP8, RNASET2, ZNHIT2, APOBEC3C, COL1A1, ARRB1, AP2M1, KYAT3, OGFR, MRPS34, LRP10, CRABP2, RAB26, USP22, TMEM70, LAMB3, BANP, RAI1, SUOX, FAM110A,
DOCK6, CLASP1, RFXANK, EXOSC5, GNAZ, TMCC2, BAK1, TRNP1, RIPK2, ETV5, FLRT2, CRADD, SLC37A3, SSBP4, FNDC3B, PGAM4, CARD10, TOMM34, CYB5B, STK17A, SLC38A7, MN1, RIPOR1, AP2S1, CALN1,
RAB11FIP5, ASMTL, HNRNPA2B1, LAPTM4B, P2RX4, MBD1, CORT, PPP4R3B, DDAH2, BCL9L, WRAP53, WARS2, RLIM, MAPKAP1, TOPBP1, RBL2, CDK11B, FOXRED1, STXBP1, FAM204A, FBXO7, BCL7A, CIB1, UMAD1, SNRNP200,
SURF4, C2orf42, CNOT1, HELZ2, SPTAN1, MFSD12, GABARAP, ZNF410, DOCK2, CMTM3, DPYSL2, MDFIC, SMG5, VPS4B, ZBED3, PPP6C, RGS3, ULK1, GOLGA2, TSPO, FXR1, BCAT2, EHMT2, AURKA, EXOC3,
GNB1, UBTF, CISD3, SNRPA, FBXO31, PCBP1, NBPF1, ZNF268, ARHGAP17, SYAP1, KRT34, SACK1H, PICALM, ELMO2, GPAA1, PLK3, SOX17, SPAG7, CCT7, SRF, CHMP4C, SMIM20, INPP5K, FTSJ3, MYRF,
EDRF1, ACIN1, NUMA1, PARP3, TCFL5, PDRG1, VAMP7, RIN3, CAMK2N2, CDC42, EPB41L1, TRAPPC9, TPM3, TCAIM, CDC42BPB, LIMCH1, TWF2, GYG1, HCFC1R1, PFDN5, DIMT1, RABAC1, PMM1, SDHAF1, MFAP5,
LZTR1, CKLF-CMTM1, CASP7, HOXC10, WDR82, SHROOM3, LENG1, ABL1, NUAK1, DHRS7, CNDP2, STAMBPL1, GPC2, IPO9, SLC25A16, SELENOT, B4GALNT1, FEM1C, PHPT1, FDX2, TNRC6B, NGDN, KANSL1, MTMR9, HLA-C,
SYVN1, TINF2, NDEL1, ASTN2, RELT, LOXL4, GTF3C1, ECE1, NUDT8, BCLAF1, CBLL1, TMEM51, PITX1, ITCH, TRPT1, MYO18A, TLCD5, TMEM254, BCL11B, PDIA6, DLG5, ZNF664, SETD3, DDX54, MED22,
SPACA9, EIF3C, UBE2Q2, ATXN7L3B, JPT1, KIF20B, WWTR1, TBL2, CAV1, PPCS, RHOC, DMTF1, PAPSS2, METTL26, SCGB1D1, BDH1, PPM1F, SYS1, HLA-B, ZDHHC24, FBN2, SMC5, TRAPPC6A, CYTH3, RINT1,
DHFR, MCL1, HSF2, PEPD, EXOG, TMEM238, COA6, SLC25A39, EPB41L4A, EIF4G3, CCDC80, NTN1, XRCC6, PDPN, SLC7A5, ELF2, TOP3A, FASN, DEF8, NCAPG2, SPTLC2, INTS11, CNBD2, TCEAL4, TTF1,
PABPN1, DGKZ, ZDHHC7, GEMIN6, PRKCI, CDC123, ELOVL1, SUV39H2, CDCA7L, METAP1, DLK2, RMND5B, ITPRIPL2, CSTF2, METTL1, PTEN, LARP6, USP5, ZBTB39, FBXO42, MRPL13, CEP128, SLC12A4, CHKA, UBE2L6,
RAB22A, SH2D5, FBLN5, DEPDC1B, WBP1, ATP6V1E1, CHRD, GUK1, GLYCTK, USP39, PGRMC2, HMOX2, TFAM, EIF4G2, ZNF667, FEN1
